Organism: Homo sapiens
Source: Enrichr library RNA-Seq Disease Gene and Drug Signatures from GEO
Set type: genes differentially expressed between conditions of a GEO RNA-seq study
Resource: http://www.ncbi.nlm.nih.gov/geo/

Up-regulated or higher (498):
PLAUR SEMA3C TMEM59 FN1 FHL2 VASN DAPK3 PIGT ATP5F1EP2 AL513122 SERINC1 SIAE PRSS23 CCN2 LGALS3BP RPN1 STT3A ALG8 EPHA2 GADD45B CTSA SMPD1 CD63 MMP14 CTC1
SCAND3 NRP1 CCN1 NAB2 NECTIN2 TMEM209 CDC42EP3 H4C9 ID3 FKBP2 RP11-295K3 S100A4 TM9SF3 SUN1 HIF1A MAGED1 PTX3 TMEM43 CTSD IGF2R COL13A1 FST AMIGO2 GSN MAMDC2
ZNF217 TMBIM6 TIMP1 MYADM ERRFI1 F2RL1 CH507-42P11 CYP51A1 AHNAK2 TIMP2 CALR LSR EGFR LAMC2 SYPL1 CITED2 PAM LGR4 SH3BGRL3 IER3 TLE1 SRPX SPTAN1 TNFRSF12A SFT2D1
ICAM1 ZMPSTE24 H2AC17 PLAT NOMO1 CEMIP AC139143 JUNB TMEM14C ALCAM SERPINA1 HES7 INSIG1 TGFBI IFIT2 GOLM1 LAMP2 EIF1P3 IGFBP4 CDCP1 SREBF1 BCAP31 TGFB2 NUCB1 ACTBP2
EEF1A1P6 BZW1P2 CST3 IKBIP KLF6 H3C3 H2AX ADAM10 RNASEK H2AC13 SDC4 FUT8 PPIB TGOLN2 NUAK2 PRNP ITFG1 NCSTN IGFBP7 ITGB4 JUP EDIL3 DUSP6 TM9SF2 NFKBIA
GANAB BST2 DEGS1 NOCT CHPF2 ZNF354B FOSL1 H3P6 CD59 SLC2A1 TRAM1 ARL4C TAF1D MET ZNF638 QSOX1 CST4 TNS4 SNX18 GADD45A UQCR11 TIMP3 B2M COL5A1 RND3
DNAJC3 ZFAND5 EDN1 OSMR PLP2 COL6A1 COL18A1 COL12A1 MEIS2 APP KLHL21 HM13 TMEM33 SACK1A PNPLA2 HBEGF LMAN1 KIAA1217 MSMO1 WDR74 ITM2B NFKB1 PLK2 NOTCH2 LAMB2
P4HA1 PERP BSG CLIC3 DKK1 ADCY9 DPP9 LY6E DAG1 ERO1A PSAP CD46 CTSB IRS1 SC5D MYC CCNL1 TSPAN3 AHR MARCKSL1 GPRC5A TSC22D1 GNG5 CD82 RHEBP1
PRKCSH CRIM1 IGFBP6 TMED9 NFE2L3 LOXL4 AXL PLBD2 ARPC4-TTLL3 UGCG SEL1L TM4SF1 GNS IGFBP1 ADRB2 IRS2 DUSP10 PLOD1 HEXB SGMS2 NDUFC1 POTEKP CD47 SERPINH1 ESAM
TFPI CD99 THBS1 SERPINE1 TMEM41B LGALS3 HLA-B RHOBTB3 ITGA3 PCSK9 H2BC21 PDP1 H2AC20 TMCO1 SLC3A2 RRBP1 BHLHE40 EFEMP1 CDC42EP2 SAV1 HMGCR RP11-425L10 ARF6 BASP1 SUN2
IFI27 SOD3 ROMO1 ACSL3 ANKRD1 COL4A1 CSF2 SLC1A5 F2R CST1 AGR2 PLD3 FSTL1 NT5E PTPRK TINAGL1 LAMP1 HINT3 RELL1 CANX TMX1 TACSTD2 AREG PODXL SDF4
JAG1 KLF5 GLG1 THBD AC090094 TECR TWSG1 MT1E VCL OS9 CXCL8 CPD H4C12 DLC1 PLAAT4 CYP1B1 PTPRG GNG10 ADORA2B CREBRF TMEM179B ETS1 FBXO32 ECM1 CLU
LITAF GLIPR1 MT2A LAMA5 RPN2 DNAJB11 H2AC14 CDC5L SNAI2 FZD7 HSPG2 HSP90B1 COMMD6 NPC2 TGFBR1 CTSL CLDN4 TAPBP SLC38A2 SPRY2 NOG AMOTL2 LOX NPC1 SCD
CDC50A TUBA1A STT3B PDIA6 APLP2 RPL7P1 ITGB1P1 ATP2A2 SARAF REEP5 GGH HLA-C TFRC IL6 PARD6B ARL6IP5 H2AC21 MAFF ELOVL5 CD44 PLOD2 HSPA13 NPTN GRN MELTF
ADGRE5 CD68 AC234582 PTPRS CTSC CD58 ERP44 PMAIP1 TMEM123 SERPINB9 RNF149 CPOX PXDC1 C5orf15 DDOST ROR1 HSD17B12 HEG1 PCYOX1 TMED10 FAM3C2P MUC1 ABL2 SOAT1 P4HA2
TMEM165 DCBLD2 ATP6AP2 LOXL2 TIPARP H2AC15 PDIA4 CD164 RP11-1035H13 ATP5MK H2AC18 PPP1R15A DSG2 B4GALT1 ITGA2 ATP2B4 ATP1B1 BCAR3 CD9 HSPA5 JUN KLF4 TNFSF10 CD74 G6PC3
TMED7 PLOD3 ENC1 BACH1 ITGB1 CLSTN1 WASL CDKN1A ITGAV MBOAT7 CDH11 RTN4 GBP1 COL4A2 LAMB1 ITGA5 H1-2 PTPRJ ADAM9 NCEH1 PDGFC ZYX ZFP36L1 RP11-887P2 PVR
ITGA6 MARCKS TNFRSF21 IL6ST TSPAN4 PDIA3 COL6A2 EMP1 SOX9 CST2 NECTIN3 LAPTM4A SLC39A7 RCN1 RTN3 FRMD6 F3 TMA7 ATP6AP1 EIF4A2 CSF1 CAV1 PLAAT3 SPINT2 RP11-543P15
H4C11 CKAP4 LDLR CD81 KRT7 CTSZ PRCP LIPA PLLP HLA-A LAMB3 CREB3L1 MFGE8 SLC16A3 SERINC3 GTF2IP1 CALU H2AC12 NEDD9 LAMC1 SDC1 TMEM107 SGK1 HERC3 EMP3
TPP1 SNAPC1 CA9 ATP1A1 SLC39A10 EHD2 CCDC47 SYVN1 SQSTM1 DUSP5 TFPI2 EMC1 NFE2L2 IER5 COL8A1 ADAM8 PLAU SPTLC1 P4HB C12orf57 GATA6 CD55 SLC43A3

Down-regulated or lower (498):
ILF3, RPS23, RPL34, ILK, RPL36A-HNRNPH2, RPL11, CDC20, MT-CYB, PAICS, YBX1, RPL7A, IQGAP1, KPNB1, CKS1B, ADRM1, MBD3, SRPK1, ANXA6, AURKA, EFTUD2, EEF1A1P5, CALM1, NQO1, PLCG2, RPL29,
ACTB, RPL35A, HSP90AB1, SET, ANLN, SND1, ODC1, FTL, MYH9, SLC25A6, RPS3, RPS7, MYEOV, EIF3G, RPA1, CDK16, NSD2, RPL24, EIF3A, MYL12B, RPL23A, TNPO1, EIF3L, MTRNR2L1, LDHA,
EEF1G, H3C10, DDB1, RPSA, RPL14, H3C14, RPL39, RHOC, FLNC, NELFE, TOP2A, PRKDC, TUBB, PSMB7, RPS11, KRT8, LMNB2, PSMD4, RIC8A, OAZ1, PSMC3, RPS3A, TMC5, YWHAQ, EIF4A3,
ARPC3, HNRNPA2B1, H4C2, GAPDH, TMSB4X, NME2, GPI, EIF2S1, TARS1, CAPRIN1, EIF3F, ENO1, ARF1, MT-ND3, PTTG1IP, UBAP2L, CORO1C, FAU, SF3B3, EEF1D, RRM1, PRRC2A, PSMD8, PLXNA1, GNAI2,
RPS4X, HDGF, PSMA6, PFN1, MT-ND4L, RPL28, RANGAP1, MRFAP1, RPS26, PA2G4, DDX39B, HK1, MT-CO1, IMPDH2, STIP1, PYGB, TAGLN2, RPL7L1, GAS6, MTHFD1, ARHGDIA, TXN, CCT5, CS, RPLP0,
SSRP1, ANXA5, RBM3, MT-ND1, AC090498, H4C14, EIF3D, PEA15, CAPG, RPL5, RAB1B, CLTC, RPL10, XRCC6, XPO5, SERF2, UQCRC1, ATP5F1A, RPL12, ATF4, RPL7, CCT4, PPP1R14B, PRPF8, KHSRP,
LRPPRC, RPL36AL, UBE2S, RPS10, KPNA2, CAVIN1, WDR1, KIF1C, CSDE1, CALM3, TXNRD1, RPL26, FBL, LDHB, H3C15, RPL9P8, HNRNPC, HSP90AA1, ACADVL, HUWE1, TPM3, USP22, HMGA1, SERBP1, MT-ND2,
RAN, VARS1, RPL15, MTCH1, DCAF7, IARS1, MT-CO3, PRELID1, AHCY, MDH2, RAD21, MTATP6P1, RPL10A, MACROH2A1, GNAS, TK1, FLII, SLC25A3, UBE2C, VIM, ATP5F1B, CCND3, BTF3, SARS1, CCT7,
FTH1, UBB, PRMT1, GUK1, TUBB4B, AC002310, RPL13, PSMB4, HNRNPU, DDX21, DHX9, CYC1, ELOB, MKI67, ITPR3, MSN, RPS5, GDI2, RALY, CAPNS1, PRMT5, DNAJC5, RPS12, PKM, SLC25A5,
CCT2, HNRNPUL1, PPP2R5D, PHB1, BOP1, EIF4B, S100A16, DDX5, ACTG1, RPL6, KIF2C, VCP, PSMA5, RPL8, TUBA1C, G3BP1, RPL32, HMGN2, SNRPD2, RPL4, RPL36A, SUMO2, TPI1, ACTN4, SRRM2,
HSPD1, HSPA9, LRRC59, BUB3, PYGL, SNRPC, SKP1, HNRNPK, UBE2V1, YWHAE, TLN1, AP2B1, SMARCA4, KIF20A, S100A6, PABPC1, FLNA, CAP1, U2AF2, RPL36, SHMT2, SNRNP200, RPL3, PSMD13, PRDX1,
RPL17, H2BC4, CSE1L, RPS27A, CDC37, PKN1, RUVBL2, ATP5MC3, RPL31, DNMT1, DUSP4, ACTR1A, RBMX, RPS25, MICAL2, TALDO1, NACA, TPT1, CSNK2B, NPLOC4, GIPC1, UBE2D3, NONO, PPIA, PTBP1,
H2AZ1, PCBP2, RPS19, GCN1, GARS1, SZRD1, TUFM, EIF3H, HNRNPL, RPS9, RPS29, SPTBN1, PLEKHB2, MATR3, TRIM28, CYCS, RPL21, HNRNPD, RPL37, PTMA, GART, MT-ATP6, EEF1A1P9, PHB2, ILF2,
CBX3, YWHAZ, GLO1, KRT19, MACF1, TPX2, EIF3E, RPS16, ATP5MG, RPL38, MTRNR2L10, DST, KLHDC3, NOP56, NCAPG, HSPA8, CDC42, EIF3CL, HMGB1P5, SMS, DNAJA1, EIF5A, RPS17, RPL30, ANXA2,
SUMO3, MAT2A, FDPS, RPL23, MAP4, CAD, RPL41, EEF1B2, TKT, NUCKS1, CCT3, HDLBP, UBA52, EIF1, PSMB5, NPM1, ACTN1, RPS6, EIF6, DNAJB1, RPLP1, FLNB, NME1, NAP1L1, PSME3,
IPO7, AP2M1, EEF2, RRM2, ALDOA, MTRNR2L12, RPLP2, PSMD11, NME1-NME2, SDHA, PGAM1, BAG6, PLEC, C1QBP, HNRNPH1, TGM2, COX7B, FASN, MAPRE1, RPS15, CCNB1, EIF4H, HNRNPA3, RAC1, RPS28,
EIF4G2, CLIC1, RPS27, RPS13, NUP205, RPL19, CDK4, MT-CO2, TUBB6, CCT8, VDAC1, DYNC1H1, RPS24, TPD52L2, TMSB10, RPS15A, RPL35, RPL27, LGALS1, BCL2L1, RPS18, RPS21, GHITM, RPL18A, CHCHD2,
LSS, EIF4A1, PSMD3, TMPO, CALM2, MEA1, HNRNPA1, BLTP2, EIF3I, MYL6, NIBAN2, RPS20, UBC, DDIT4, RPS2, POLD2, FKBP8, IPO5, GSTO1, MPRIP, RPS8, LMNA, PFKP, MTRNR2L8, TXNIP,
RPL18, ANXA1, IRAK1, ATP5MF, YWHAB, NUP188, UBR4, CFL1, PGK1, SAE1, TRAM2, CCT6A, RPS14, CNN3, PTGES3, RPL37A, GLUD1, COPB1, H4C8, TUBA1B, PSMD2, RPL22, MT-ND5, ARPC4, MYO1C,
OGDH, H2BC5, MCM7, CSRP1, XRCC5, RPL27A, MT-ND4, TXNDC5, MTRNR2L4, RPL13A, RPL9, GSTP1, RACK1, NCAPD2, CKAP5, LASP1, ACLY, RHOA, UBA1, DDX3X, AC010970, NUCLEOLIN, EIF3B

Gene list: INK128 MDA-MB-231 200nM-2hr GSE61375
Study: GSE61375
